LJP006 PC3 24H-OSI-027-0.37
Homo sapiens, Enrichr library LINCS L1000 Chem Pert

Set type: genes differentially expressed after treatment with a drug or compound
Resource: https://clue.io/

Up-regulated or higher (50):
ACACB, ADIRF, AGR2, AKAP12, ALDH5A1, ANK3, BASP1, BHLHE41, BLNK, CCL4, CCN2, CD44, CDKN1B, CHRDL1, DEPTOR, DUSP4, EFEMP1, GABRP, GALNT7, GAS1, GNA15, IKZF1, IMPDH2, IRS2, IVNS1ABP,
KRT7, LETMD1, MAP2K5, MCOLN1, MEF2C, MET, MFAP5, NTRK2, P4HTM, PABPC4, PBXIP1, PDK4, PIK3C2B, PIK3R1, PROM1, PRSS23, RABGAP1L, RARRES1, SMARCA2, SORL1, SSPN, TCF7L2, TSPAN13, TXNIP, VTCN1

Down-regulated or lower (45):
CALML3 UPP1 DHCR24 DDIT4 FADS1 SCD BNIP3 MLLT11 HSPA1A CDC45 COL3A1 HAL HSPB8 CD24 TNNC1 ACAT2 DLK1 LAMP3 TXNDC9 ADM PI3 FGFR3 MAPKAPK3 INSIG1 GCLM
SPP1 PUDP SEL1L3 FOXF1 SPRR2B DHCR7 IGFBP5 AGT COMMD8 MMP12 ARG2 MYBL2 EGLN3 AQP3 FASN DBI SQLE GSTM3 SPRR1A NHERF1
